SSR2
Homo sapiens, CM4AI KOLF21J CRISPRi Gene Perturbation Atlas, Harmonizome

Up-regulated genes (243):
LTBP2, PRDM9, IRF4, ACP4, CPHXL2, RHOV, SCNN1G, DEFB107B, AGTR1, EVPLL, OR7D2, NTRK1, PCDH20, ZSCAN1, RENBP, ASIC3, NUTM2G, LIG3, COL15A1, FLRT3, CCNI2, ZC2HC1B, KCNK15, NLRP9, GML,
RNASEL, FLNC, KRTAP5-11, TPH1, C1QTNF2, MOSPD1, ZNF804A, COPZ2, BRIP1, TIMD4, JKAMP, PRPF19, THBD, PCDHB10, TBC1D28, EVI2A, VWA3A, CAPN10, NRROS, PHRF1, EPHB3, GBA1, PTH2, TCAP, ABHD1,
TMEM219, SDR42E2, SLC31A2, RD3, FCGR2A, MARCHF8, DNAAF1, TRIM74, OR2T8, FOXN4, LMNTD1, EIF4E1B, PMCH, FTH1, ZNF467, SULT2A1, DUOX2, CTSO, CLPP, DUSP3, RTCB, PSORS1C2, HPCAL4, HS6ST1, SPINT3,
UPK3BL2, PSMA8, KCNA5, TAP1, DSCAM, CPEB4, TTLL2, AGO3, PPP1R9B, RANBP2, HNRNPH2, CHRM1, SAMD10, SIGLEC9, CPHXL, KATNBL1, GABRA1, EIF1, SLC3A2, NUFIP1, RNF215, GATA4, SLC11A1, PRSS22, STMN1,
CD69, RFXAP, UBA7, OC90, C5AR2, IRX1, NGF, ZNF441, MYH6, MYO16, HMX3, H3-5, SLC9A2, LGALS7B, SCNN1D, GNS, MEOX1, ELP4, ZNF28, TMEM233, PHGR1, ACP3, LAT, B3GALT2, OR14A2,
CCR6, SYCP1, TTPA, HES2, NOTCH2NLR, ZNHIT1, SLITRK4, CCT8, BCR, THEMIS, CELA2A, ADAMTSL2, RPEL1, FAIM2, THPO, DVL3, TSPAN1, IDO2, SLC11A2, VMA21, TUBA4B, TSPAN16, NUTM2B, ABCG5, RUNX3,
PRH2, OR10A2, PCDHGB1, SCRT1, SRRM5, TNN, OVOL3, PRPH2, ZNF541, CACNG3, PHF24, RAB25, IL23A, TCN1, ZNF830, THOC7, NPIPA8, FOXP2, CFAP107, PRSS36, PHETA1, ACP7, PNLDC1, WEE2, ADAM8,
SCLY, C15orf62, PRR35, KLHL32, FABP1, GLYCTK, IFT70A, TUSC3, SLC22A25, ARL5C, TRAPPC4, PCDHGA11, TFPI2, NOLC1, ZNRF2, FAM204A, INSRR, HYAL3, KLHL34, CATSPERD, PROKR1, CXCL16, OTOA, OR2A25, SPACDR,
EXOC3L1, OTOG, SUPT20H, FOLR1, TMEM89, STRIT1, DSG3, BPTF, MAMLD1, HOMER3, SMIM17, AP1S1, GFI1, ABCA12, TMEM184A, TSEN15, HOMEZ, AQP1, RNF148, PRSS50, OPLAH, TSGA13, ZNF593, MRGPRX3, GABRA6,
CD27, GPR156, OR2J2, CHI3L2, MLC1, C1orf87, P2RX3, PSTPIP1, IL17D, SLC25A45, GP6, GFRA2, ZNF346, WNT7B, SLC9A6, UNC13C, DBT, MCUR1
